AK 7
Homo sapiens, Enrichr library Proteomics Drug Atlas 2023

Set type: proteins whose abundance changes after treatment with a compound
Resource: https://www.nature.com/articles/s41587-022-01539-0

Up-regulated or higher (142):
ABHD2, ABHD3, ADAM22, AFG1L, APOBEC3B, ARHGEF40, ARL13B, ASIC1, ASNS, ATE1, BCAR3, BDP1, CAPN15, CBX6, CCDC9B, CDT1, CEBPB, CEMIP, CEP57, CFAP410, CKM, CLASP1, CLIC4, CNEP1R1, COXFA4,
CUL9, CYBA, CYP24A1, DAP, DCLRE1A, DEAF1, DHRS3, DNMT3B, DTWD2, ENC1, ERICH5, EXPH5, FADS3, FAM110C, FAM53C, FBXL17, FGF2, FNIP1, GALNT18, GAS6, GATD1, GINM1, GLG1, GLS, GPRASP2,
GPT2, HEMK2, HNRNPC, IFFO1, IGSF8, IL13RA1, IRF2, ITGB4, ITGB5, JMJD4, KLHDC3, LRP6, MAF1, MBLAC2, MICAL2, MLPH, MPHOSPH9, MPV17, MSANTD4, MSX1, MT1E, MT1X, MT2A, MTHFD2, MTSS2,
NIBAN1, NOS1AP, NPDC1, NPNT, NQO1, NRP1, NT5E, NTSR1, OSBPL5, PCDH1, PCK2, PDCD4, PET100, PHGDH, PITPNC1, PJA1, PKD2, POC1B, PPT2, PSAT1, PSEN2, RABAC1, RBPJL, RITA1, RNASEH2C,
RPS6KC1, SDR39U1, SERPINC1, SERPINE1, SHFL, SLC35F3, SLC38A2, SLC3A2, SLC5A3, SLC7A11, SLC7A5, SLX4IP, SMIM19, SNX24, SNX29, SOX13, SP100, SRGAP3, ST3GAL6, TFAP2C, THSD4, TINAGL1, TM2D3, TMEM41B, TP73,
TRIM7, TRMO, TSPAN14, UNC5B, UPP1, VDR, WSB1, YPEL5, ZBTB41, ZFP90, ZFYVE28, ZKSCAN4, ZNF451, ZNF496, ZNF525, ZNF561, ZNF618

Down-regulated or lower (143):
ABCA13, AGAP1, AREL1, ARHGEF4, ARID3A, ATG4A, AZGP1, BLOC1S3, BOLA1, BPTF, BRWD3, C1QTNF3, CACNA2D2, CADPS2, CALU, CAPN5, CAPN6, CCDC28A, CCDC85B, CCNB1, CFAP36, CIC, CNST, COQ10B, CRIM1,
CTNNAL1, DLG1, DNLZ, DONSON, DPF1, DYNC2LI1, EDEM2, ENTPD7, EPB41L5, EPDR1, ERBB3, FADS1, FAM3C, FBXL3, FBXL8, FCSK, FSIP2, FUNDC1, GALNT5, GGACT, GLT8D1, GOLM1, GPRC5B, GRAMD1A, HMGCR,
HMGCS1, HSD17B7, ICOSLG, IDI1, INPP5J, ITGB1BP1, KBTBD11, KDM5B, KLHL12, KRTCAP3, KSR1, LANCL3, LCORL, LDLR, LIX1L, M1AP, MAGEA2, MAGEA6, MARCHF7, MEGF9, MIB2, MOCS1, MSMO1, MTFR2, MVK,
MZT2A, NDEL1, NNT, OASL, PALB2, PANK3, PARP16, PEG10, PEX26, PEX7, PHETA1, PHLDA3, PIGW, PITX1, PKMYT1, POLH, PRKAA2, PROSER3, PTPN18, PXMP4, RAP1B, RAP1GAP, RARA, RNASEL, RNF145,
RNF220, S100A2, SCAP, SCD, SESN1, SHCBP1, SINHCAF, SLC35A5, SLC35C1, SLC44A2, SLC4A11, SLC61A1, SNTB1, SQLE, SREBF2, SYBU, SYDE1, SYTL3, TACC3, TFDP2, TMCO4, TMX2, TOB1, TRMT2B, TSPAN3,
TSPAN4, TTC13, TTLL4, TTYH3, UBIAD1, UBN1, USP19, UVRAG, VAV1, VPS37B, WDR35, XYLT2, ZBTB5, ZDHHC13, ZNF544, ZNF581, ZRANB1, ZWINT
